Organism: Homo sapiens
Source: Harmonizome dataset LINCS L1000 CMAP Chemical Perturbation Consensus Signatures
Set type: small molecule perturbation
Association: gene-small molecule associations by differential expression of gene following small molecule perturbation
Measurement: gene expression by L1000 assay

Increased expression (280):
POLG2, MN1, S100A4, EPHB4, LPAR2, TNFSF9, SLC38A1, TEX14, GAPDHS, CA3, MYD88, BRINP3, RHBDD3, PIK3R1, SHCBP1L, ARHGAP4, TRAF4, DHRS2, PPP2R3B, PIN1P1, DUSP2, RGS14, BRDT, NIT1, MATCAP2,
MEGF6, AKR1C2, COASY, ANPEP, CEP72, CETN3, PDS5B, PDZK1, DMRT1, SKI, BAZ2A, PRKACG, BBS4, MASP1, NDUFAF5, PSME4, PIWIL1, MST1, CEP55, ATP6V0B, SMOX, ADAM29, TMPRSS2, ZDHHC8BP, INTS1,
RBM38, CCN5, FZD3, TSSK1B, RUNX3, PHF7, TIGAR, PLA2G5, ODAM, SIRT4, MROH7, ZC2HC1C, ZNF14, CLEC2D, SERPINE2, FBLN2, GRIA1, AKAP13, OSR2, MAP3K3, SEPHS2, ANKRD36, ELN, LRP2BP, EPHA7,
CEBPA, TXNL4B, ZNF613, DZANK1, OR7A17, SH2D1A, ANKRD7, RBCK1, WDR62, IPO13, IL9, SYTL2, FAM169A, DPEP3, NKX3-1, SOX30, NOC4L, APEH, SLC7A5, ZFP37, NPY2R, POPDC2, CA10, MAGEB2, PAGE4,
DAZL, DNTT, AKR1C1, CCNT1, BCAP31, CYLC2, IFNW1, SLC9A2, FBXO41, ACTL7B, LGR4, CCIN, H1-3, PILRB, MPC2, RNF216, HGD, SETX, CAMK1D, OPLAH, PMFBP1, H2AC14, EPHB6, ZNF432, MXRA7,
FOXC1, ADAM2, OR11A1, MYO9B, STK10, ELOVL6, ZNF177, PDHA2, ACSL6, POP1, SIN3B, TTC12, BTBD18, KLHL25, SPAG1, DHX58, KCNAB2, KLK2, TRAPPC8, INPP5A, ST8SIA5, NPAS2, GPR75, TMEM51, CDK5RAP1,
PRDM12, CBX4, AP5Z1, TRIM5, ADAMTS3, TMSB10, PPP1R3C, SLC25A31, IFI30, IGSF9B, ECM1, PAPOLB, EXOC6B, CAMK4, DCUN1D2, GALR1, GNA12, HOXD9, ATOSB, RNF19A, FKBP4, SERINC5, PHKA2, H2AJ, DDX4,
KIF5C, NR2E1, DGKD, BRD9, BRWD1, CRYBB2P1, FHL1, TCP11, CUX2, ARL14, PSMD5, MYLK3, CITED1, DECR1, TNK2, PGK1, LOC155060, ARRB2, ZPBP, CSNK2A1, TEX12, SMPD3, GABARAPL1, POLR2J4, STAG3,
SNRPD3, IKZF3, CABIN1, CCZ1B, ATP1A2, DDRGK1, AIPL1, FCGR1A, DNMT3L, GAN, R3HDM4, DLX4, ZBBX, ALK, GOLPH3, NXPH4, IL13RA2, LIMD2, PWWP3A, SORBS1, BMP1, CT55, SLITRK2, MAML3, CACNA1G,
CFD, PFKFB3, RLN1, EPHB1, HIC2, LINC00588, CYP3A5, TULP2, LRCH4, ZKSCAN7, ARHGAP28, FKBP14, SWAP70, ELAC2, MRC2, ABCA7, COMP, HOXD11, PLEKHF1, TUBG2, CALHM2, PIKFYVE, GCM1, LGALS3, NSMF,
GHSR, FHIP2B, KDM5C, KANSL1L, FGFR3, CARD14, ZNF821, FCF1, APOD, DNASE1, ARHGEF1, CLUHP3, PMS2P5, NF2, KCTD17, MSX2, PLK3, GNB3, PRM1, SPINK2, RAB40A, GMIP, RWDD2A, H4C1, GARNL3,
RPGRIP1, GPATCH4, P2RX3, DGAT1, H2BC13

Decreased expression (285):
DNASE1L3, MSRA, PLPBP, GIMAP5, ICAM3, DYNC1I2, FLOT1, CAVIN2, UBE2J1, CSF2RB, SPG21, BPHL, GIMAP4, IDO1, TBCE, FN3KRP, MRAP, ASAP2, LXN, HOXA5, PSMB6, MCTP1, P2RY13, GBP1, GIMAP6,
CFL1, ENOSF1, QDPR, RGL1, TNFSF18, ECI2, DYSF, TCERG1, P2RX4, P2RY14, VPS52, PTPN12, BTN3A1, SLC8A2, GTF3C2, FMO4, MILR1, LRPPRC, RND3, UBA2, YES1, NDN, RPL27A, WDR45B, NTS,
HOXA4, CTNNA3, SLC22A11, TNFSF10, KLF3, MYL6, ALPL, TBCB, NELFE, PTMA, CD207, RSL1D1, HAO2, DENND2D, ZNF175, QTMAN, ARHGAP15, KCNJ2, SERPINB10, TMEM176A, AIF1, ZFPL1, COG7, CFDP1, GNS,
CYFIP1, WIPF1, DDAH2, CYTIP, MANEA, CNN3, ARHGAP22, SLC25A24, EPB41L3, HMGA2, ITM2B, CXCR6, SCGB2A1, SYT2, HOXB2, MSRB2, PDS5A, TRIM44, CD63, COPS2, FEZ2, OR7C1, SLAMF7, USP14, CHMP2A,
F2RL2, EIPR1, TRMT13, DEFB4A, SIRAL2, PFN1, CLIC2, EXOC2, ADGRA3, CST7, TBC1D9, HLA-DOB, IL16, CHMP3, PEF1, GVINP1, THBD, EIF2B1, PCSK2, FAIM, SPAG7, ABLIM3, RAP1GDS1, UBAP2L, CREBL2,
MRPS18B, NMRK1, BANK1, FBXL4, MAPK13, JCHAIN, TOR4A, CRYBB3, CERS6, OR7A5, VPS8, HLA-DQB2, PPP1R11, IL18R1, MINDY3, C12orf43, LDB2, ITFG1, MRPL11, AGAP1, PAAF1, PRRG4, ARL2, MARK1, OR52A1,
KAT5, CD69, STOML2, BAG5, FAM32A, TRIT1, OPA1, CLEC4A, CSDE1, STYXL1, DDAH1, CDIP1, TAF6L, DERL1, RTF2, ABCA8, ANAPC5, ATG7, SP140L, FAM50B, HOXB5, KCNK3, ABHD6, DPYD, CPED1,
ACKR2, OGFRL1, CUBN, PECR, TBC1D22B, FLT1, ICAM1, MEST, CXCL13, CYP7B1, TRMT112, AGK, MAN1A2, TNFRSF10D, MAG, STX18, ATF6, CCND1, MECR, RWDD1, MAPK14, KRT10, NME8, C1orf54, PLSCR4,
FTSJ1, NINJ2, SCGB1D2, MRPS22, CA14, SLAMF8, GTF2H1, THAP12, SERPINI1, CLIC1, BTN2A2, ABCB11, NETO2, LCP2, FGL2, FANCG, ART4, DARS2, LASP1, APIP, UTP25, GDNF, MAP2K6, RALB, HOXB6,
TXNDC15, WHR1, MTCH1, TTC27, ARMC8, DNAJC7, SEH1L, DAPK2, FASTKD2, SELE, RPRM, GDF5, CD59, ELAVL2, MCM2, HCN2, CMAHP, VAMP3, ADGRF5, POLD3, LGALS2, MARCKS, PLD1, BTN3A2, RTL8C,
FAM13A, TAPBPL, HADHB, RBM3, TMEM258, TADA2A, CDC5L, SNU13, GPR52, ANAPC13, RBMS3, RAB38, CHN1, RNASE6, CD33, PIK3C3, RAB32, MMUT, PDE3A, GPRC5D, AOAH, NAV3, PPA2, EIF4B, LAPTM4B,
PDK1, HBZ, TOMM20, VAPA, TNFRSF17, TMEM176B, LYRM4, RNF130, ACTB, DUOX1

Set: BRD-K53717076
